CPC014 NPC 24H-BRD-A59145032-10.0
Homo sapiens, Enrichr library LINCS L1000 Chem Pert

Set type: genes differentially expressed after treatment with a drug or compound
Resource: https://clue.io/

Up-regulated or higher (73):
- AASS (aminoadipate-semialdehyde synthase)
- ABI2 (abl interactor 2)
- ADD3 (adducin 3)
- ADRA1A (adrenoceptor alpha 1A)
- AGRN (agrin)
- ALG12 (ALG12 alpha-1,6-mannosyltransferase)
- APMAP (adipocyte plasma membrane associated protein)
- ARHGAP19 (Rho GTPase activating protein 19)
- ARHGAP22 (Rho GTPase activating protein 22)
- ARHGAP35 (Rho GTPase activating protein 35)
- BAZ2B (bromodomain adjacent to zinc finger domain 2B)
- BTF3P11 (basic transcription factor 3 pseudogene 11)
- C6orf62 (chromosome 6 open reading frame 62)
- CFLAR (CASP8 and FADD like apoptosis regulator)
- CTSE (cathepsin E)
- CTTN (cortactin)
- CYP2R1 (cytochrome P450 family 2 subfamily R member 1)
- DCAF11 (DDB1 and CUL4 associated factor 11)
- DDX31 (DEAD-box helicase 31)
- DEFB1 (defensin beta 1)
- DICER1 (dicer 1, ribonuclease III)
- DKK3 (dickkopf Wnt signaling pathway inhibitor 3)
- DTL (denticleless E3 ubiquitin protein ligase adapter)
- EPS8 (EGFR pathway substrate 8, signaling adaptor)
- ERO1A (endoplasmic reticulum oxidoreductase 1 alpha)
- ESR1 (estrogen receptor 1)
- FERMT2 (FERM domain containing kindlin 2)
- GUCY1B2 (guanylate cyclase 1 soluble subunit beta 2 (pseudogene))
- IGF1R (insulin like growth factor 1 receptor)
- IL16 (interleukin 16)
- INVS (inversin)
- ITGB3 (integrin subunit beta 3)
- ITGBL1 (integrin subunit beta like 1)
- JAG2 (jagged canonical Notch ligand 2)
- KCNA3 (potassium voltage-gated channel subfamily A member 3)
- LAP3 (leucine aminopeptidase 3)
- LRP3 (LDL receptor related protein 3)
- NASP (nuclear autoantigenic sperm protein)
- NEU2 (neuraminidase 2)
- NOX4 (NADPH oxidase 4)
- NR2F6 (nuclear receptor subfamily 2 group F member 6)
- NR4A2 (nuclear receptor subfamily 4 group A member 2)
- NUP214 (nucleoporin 214)
- OAT (ornithine aminotransferase)
- PLXNB2 (plexin B2)
- PMAIP1 (phorbol-12-myristate-13-acetate-induced protein 1)
- PMPCA (peptidase, mitochondrial processing subunit alpha)
- POLR1HASP (POLR1H antisense, pseudogene)
- PRNP (prion protein (Kanno blood group))
- PTK2B (protein tyrosine kinase 2 beta)
- QKI (QKI, KH domain containing RNA binding)
- RBPMS (RNA binding protein, mRNA processing factor)
- RNF34 (ring finger protein 34)
- SLC27A3 (solute carrier family 27 member 3)
- SMC1A (structural maintenance of chromosomes 1A)
- ST3GAL6 (ST3 beta-galactoside alpha-2,3-sialyltransferase 6)
- TDRD3 (tudor domain containing 3)
- TNFAIP8 (TNF alpha induced protein 8)
- TXNRD1 (thioredoxin reductase 1)
- UTP25 (UTP25 small subunit processome component)
- XK (X-linked Kx blood group antigen, Kell and VPS13A binding protein)
- ZNF148 (zinc finger protein 148)
- ZNF783 (zinc finger protein 783)
- ZNF79 (zinc finger protein 79)
- ZNF839 (zinc finger protein 839)
- ZNF84 (zinc finger protein 84)
- ZNF93 (zinc finger protein 93)
- ZNHIT2 (zinc finger HIT-type containing 2)
- ZNHIT6 (zinc finger HIT-type containing 6)
- ZNRF4 (zinc and ring finger 4)
- ZP2 (zona pellucida glycoprotein 2)
- ZRSR2 (zinc finger CCCH-type, RNA binding motif and serine/arginine rich 2)
- ZSCAN32 (zinc finger and SCAN domain containing 32)

Down-regulated or lower (33):
- ANGPT2 (angiopoietin 2)
- ARHGAP25 (Rho GTPase activating protein 25)
- ARTN (artemin)
- ATXN7L1 (ataxin 7 like 1)
- BCAR3 (BCAR3 adaptor protein, NSP family member)
- BCL7A (BAF chromatin remodeling complex subunit BCL7A)
- CALR (calreticulin)
- CAPNS1 (calpain small subunit 1)
- CAPRIN1 (cell cycle associated protein 1)
- CAPRIN2 (caprin family member 2)
- CASP10 (caspase 10)
- CCDC33 (coiled-coil domain containing 33)
- CCL18 (C-C motif chemokine ligand 18)
- CMA1 (chymase 1)
- COL10A1 (collagen type X alpha 1 chain)
- COPE (coat protein complex I subunit epsilon)
- CPNE6 (copine 6)
- CPSF7 (cleavage and polyadenylation specific factor 7)
- DRAP1 (DR1 associated protein 1)
- ERBB2 (erb-b2 receptor tyrosine kinase 2)
- FAS (Fas cell surface death receptor)
- GINS1 (GINS complex subunit 1)
- GREM2 (gremlin 2, DAN family BMP antagonist)
- HTR3B (5-hydroxytryptamine receptor 3B)
- IFNA2 (interferon alpha 2)
- KEAP1 (kelch like ECH associated protein 1)
- KYAT3 (kynurenine aminotransferase 3)
- LSR (lipolysis stimulated lipoprotein receptor)
- PUF60 (poly(U) binding splicing factor 60)
- PUM2 (pumilio RNA binding family member 2)
- RADX (RPA1 related single stranded DNA binding protein, X-linked)
- SHTN1 (shootin 1)
- TJP1 (tight junction protein 1)
